Gene list: Encorafenib_NCI-H2122
Species: Homo sapiens
Database: Harmonizome dataset Tahoe Therapeutics Tahoe 100M Perturbation Atlas
Description: Encorafenib perturbation in NCI-H2122 cell line (Tahoe Therapeutics)
Set type: drug perturbation
Association: gene-drug perturbation associations by differential expression of gene following drug perturbation
Measurement: gene expression by RNA-seq

Increased expression (100):
IGF2, PDE4D, FN1, GBE1, TRIO, CD55, FNDC3B, EXT1, SPTBN1, NDRG1, CDH13, SPDYA, NALF1, CDH11, ZSWIM6, ATXN1, PGK1, HIVEP2, ATP1B1, SLC7A2, CD44, LPP, DST, HSP90AB1, PLOD2,
PTK2, SLC38A2, EIF4G3, ARIH1, COL5A2, RASSF8, VMP1, FBXW7, PDE10A, RPLP1, YTHDC1, NHS, VIM, EGFR, SERPINE1, RAB7A, SERPINE2, PM20D1, SCD, SRRM2, PDLIM5, RABGEF1, CACNA2D3, CXCL8, LRRFIP1,
PABPC1, LSAMP, KYNU, ALCAM, ERN1, MAP7, BIRC6, AREG, INTS6, TRIM2, IMMP2L, RPL37, GPC6, STAU1, PCSK5, MACF1, RNF145, F3, PLCB1, WWC1, NRXN3, PPFIBP1, CTBP2, CALD1, P3H2,
PCCA, TNS3, PLEKHA5, ERC1, CRIM1, EPSTI1, HLA-A, TPT1, TBL1XR1, FTH1, GLIS3, PDE3A, RPL12, SBF2, LAMC2, KDM4C, BCKDHB, EGR1, VPS13B, RTN3, ZKSCAN1, METTL15, GLCCI1, KIF2A, PDXDC1

Decreased expression (100):
- NPEPPS (aminopeptidase puromycin sensitive)
- MGAT5 (alpha-1,6-mannosylglycoprotein 6-beta-N-acetylglucosaminyltransferase)
- AHNAK (AHNAK nucleoprotein)
- ATOSA (atos homolog A)
- ERO1A (endoplasmic reticulum oxidoreductase 1 alpha)
- ZC3HAV1 (zinc finger CCCH-type containing, antiviral 1)
- LMO7 (LIM domain 7)
- DSCAM (DS cell adhesion molecule)
- KANSL1 (KAT8 regulatory NSL complex subunit 1)
- ABHD17C (abhydrolase domain containing 17C, depalmitoylase)
- ITCH (itchy E3 ubiquitin protein ligase)
- TXNIP (thioredoxin interacting protein)
- NEBL (nebulette)
- ANXA2 (annexin A2)
- PARD3 (par-3 family cell polarity regulator)
- RSAD2 (radical S-adenosyl methionine domain containing 2)
- KIAA1217 (KIAA1217)
- GULP1 (GULP PTB domain containing engulfment adaptor 1)
- KATNBL1 (katanin regulatory subunit B1 like 1)
- B4GALT5 (beta-1,4-galactosyltransferase 5)
- INPP4B (inositol polyphosphate-4-phosphatase type II B)
- DOCK5 (dedicator of cytokinesis 5)
- CNOT2 (CCR4-NOT transcription complex subunit 2)
- GPCPD1 (glycerophosphocholine phosphodiesterase 1)
- ITGA2 (integrin subunit alpha 2)
- DDX17 (DEAD-box helicase 17)
- NBEA (neurobeachin)
- ENO1 (enolase 1)
- NF1 (neurofibromin 1)
- FBXL20 (F-box and leucine rich repeat protein 20)
- USP53 (ubiquitin specific peptidase 53)
- KIAA1671 (KIAA1671)
- OGA (O-GlcNAcase)
- ZNF638 (zinc finger protein 638)
- FOXO3 (forkhead box O3)
- CAPN2 (calpain 2)
- PERP (p53 apoptosis effector related to PMP22)
- TMTC2 (transmembrane O-mannosyltransferase targeting cadherins 2)
- LAMB3 (laminin subunit beta 3)
- MAGI2 (membrane associated guanylate kinase, WW and PDZ domain containing 2)
- GPRC5A (G protein-coupled receptor class C group 5 member A)
- GRB10 (growth factor receptor bound protein 10)
- DNAJC1 (DnaJ heat shock protein family (Hsp40) member C1)
- SMURF1 (SMAD specific E3 ubiquitin protein ligase 1)
- ZMYM2 (zinc finger MYM-type containing 2)
- FMN1 (formin 1)
- ARHGAP5 (Rho GTPase activating protein 5)
- MAPK6 (mitogen-activated protein kinase 6)
- ZFC3H1 (zinc finger C3H1-type containing)
- HOOK3 (hook microtubule tethering protein 3)
- RIGI (RNA sensor RIG-I)
- PLS3 (plastin 3)
- FAM13A (family with sequence similarity 13 member A)
- RBM47 (RNA binding motif protein 47)
- BZW1 (basic leucine zipper and W2 domains 1)
- UBE2H (ubiquitin conjugating enzyme E2 H)
- MARCHF7 (membrane associated ring-CH-type finger 7)
- APBB2 (amyloid beta precursor protein binding family B member 2)
- LNPEP (leucyl and cystinyl aminopeptidase)
- CDC42 (cell division cycle 42)
- UBA6 (ubiquitin like modifier activating enzyme 6)
- RALGAPA2 (Ral GTPase activating protein catalytic subunit alpha 2)
- ASAP1 (ArfGAP with SH3 domain, ankyrin repeat and PH domain 1)
- PPARD (peroxisome proliferator activated receptor delta)
- LOC112694756 (uncharaterized LOC112694756)
- ZFAND3 (zinc finger AN1-type containing 3)
- NCOA6 (nuclear receptor coactivator 6)
- MTSS1 (MTSS I-BAR domain containing 1)
- MYO5A (myosin VA)
- SQSTM1 (sequestosome 1)
- PTPN12 (protein tyrosine phosphatase non-receptor type 12)
- NCOA2 (nuclear receptor coactivator 2)
- FOXO1 (forkhead box O1)
- SAMD9 (sterile alpha motif domain containing 9)
- WDR45B (WD repeat domain 45B)
- MDM2 (MDM2 proto-oncogene)
- WSB1 (WD repeat and SOCS box containing 1)
- WASF2 (WASP family member 2)
- MAML3 (mastermind like transcriptional coactivator 3)
- STAT1 (signal transducer and activator of transcription 1)
- DSG2 (desmoglein 2)
- TNRC6B (trinucleotide repeat containing adaptor 6B)
- MINDY2 (MINDY lysine 48 deubiquitinase 2)
- CEMIP (cell migration inducing hyaluronidase 1)
- PACS1 (phosphofurin acidic cluster sorting protein 1)
- WARS1 (tryptophanyl-tRNA synthetase 1)
- SCEL (sciellin)
- MYO5C (myosin VC)
- BMAL2 (basic helix-loop-helix ARNT like 2)
- KDM2A (lysine demethylase 2A)
- UBAP1 (ubiquitin associated protein 1)
- CDK12 (cyclin dependent kinase 12)
- GOLGB1 (golgin B1)
- SESTD1 (SEC14 and spectrin domain containing 1)
- ITPR2 (inositol 1,4,5-trisphosphate receptor type 2)
- NT5C2 (5'-nucleotidase, cytosolic II)
- RBM25 (RNA binding motif protein 25)
- CYTH1 (cytohesin 1)
- PIP4K2A (phosphatidylinositol-5-phosphate 4-kinase type 2 alpha)
- MYCBP2 (MYC binding protein 2)
